PIM1 knockdown 96h HA1E
Homo sapiens, Enrichr library L1000 Kinase and GPCR Perturbations

Set type: genes differentially expressed after knockdown, knockout, mutation or overexpression of the named gene
Resource: https://clue.io/

Up-regulated or higher (300):
PLCH1, ERC2-IT1, SLC6A2, CCDC30, GRTP1, NPAT, GAD2, CD207, LIN37, KIAA1661, RREB1, LOC400084, MIP, CDK5R1, GAB1, CLOCK, HES2, CEP162, CYTH4, ZBTB14, UBC, LOC57399, TRAV8-3, DEF6, AMELY,
TAAR3P, PPY2P, ZNF75D, VPS45, ADAMTS7, FLJ20712, CCDC88A, THRA, IFNA10, RGS12, GON4L, VIM, IFNA16, BTC, ADAMTS6, CD300A, SIT1, PKNOX1, BIN2, MAPK8IP2, ARL4D, PLK4, CTAGE9, GLRA1, STX8,
SPIN2A, CABP1, IFNA21, CEP164, PHF3, DNAH2, LINC00474, ZSCAN12, ACOT11, PTPN12, CRX, GUCA1A, FLJ13224, H4C13, SEC14L4, MYF5, DNAJC8, H2AC4, KIAA0509, MBTD1, ZNF221, CDKL5, PRPF31, NR5A1, FUT9,
UBTF, PTPN22, ZHX3, KPLCE, SLC5A4, HOXD13, RGS6, OR7C1, CCDC186, OR3A1, ACTR10, DLX6, CCL27, MGAT3, SHANK1, DHRS7, RAB11FIP2, MCF2, KHDRBS2, PRO2012, PDX1, BPY2, TEDAR, SRGAP3, MAP3K7,
MAN1A2, BTRC, ZC2HC1A, KIR3DS1, PPFIA3, GPX5, GPATCH4, DOP1A, IQCK, ANKMY1, ADRA1A, TAS2R8, LOC257152, DNAH6, TEX13A, B3GALT1, BAG5, DMC1, SLC49A3, OR5I1, PURA, FER1L4, DCAF1, SRPK2, ZNF33B,
AFF2, STEAP1, ENDOU, SDHB, IGH, CPVL, ANKS1B, NPRL2, L3MBTL1, HOOK2, MTMR10, HTR7, ZNF688, MLL4, WNT8B, FAABTP, DRD3, GRIN2C, TP73, MAP1A, PGPEP1, CEP290, IFNA4, FBXL4, TLE6,
SLC22A13, KLF8, TUBB7P, TAFAZZIN, ZNF224, SPATA31C2, PEX3, RASAL1, RPL18, RRN3P1, AKAP6, WAPL, GRM8, IKBKB, UROD, TRGV5, TRBV10-2, EXOSC1, PHKG2, VN1R1, STAG1, RFXAP, TUBGCP5, SIGLEC8, SLC4A5,
LHX1, ZFP2, PLCH2, MAG, MED25, CACNB4, CPLX2, MRPL19, CCNT2, PPP2R2D, ACTR1A, COPG2IT1, C5AR2, H4C1, RASGRP2, NUMA1, HCRTR2, PFKFB2, RPL9, B3GALT5, GIPR, BRS3, TRIM46, CROCCP3, GP5,
COX6A2, LARP7, ITGB1BP1, RPS15, IFT140, NRIP2, NXF2, ERBB3, GPR32, MTOR, C3orf36, CHRNB3, LY6G6E, IL36R, MYO15A, KRT35, TMSB10, SARDH, NTSR2, ACTL6B, CCDC15, APC2, RTEL1, MMS19, PARP3,
DOC2A, TRIM23, RAB40A, ZNF362, TWF1, NUS1P3, GRM5, AIF1, ARHGEF10L, GRAP2, WNT10B, TAOK2, TPT1, RPS13, ACAP2, GUK1, SHMT1, ZFHX2, ORC4, RPL10, AOC4P, CACNA1I, IFNA14, ZIC4, NRF1,
REG1CP, MRE11, TUBGCP2, KIF20B, OPA1, RPGRIP1L, DPH5, FAS, POLH, ZNF484, PAX2, PEX1, CDKN2D, RGR, VPS53, SUGP1, ZNF287, CT62, IL17A, LAMA1, IFNA7, AMELX, ADCYAP1R1, TNKS2, PGP,
FAM86C1P, EXOC2, LOC100294145, MSH3, FOXN1, BCAP29, P2RX2, HERC2P3, MYL6, UBE2D2, HECW1, PSD, FOXE3, CRYBB1, ARHGDIG, FRAS1, ING2, GALT, PLEKHG3, GABARAPL3, SNTG2, RIF1, FAM110D, XIST, H4C7

Down-regulated or lower (300):
ACBD4, ADAM19, ADAMTSL4, ADM2, AHCYL2, AIMP2, ALG12, ANKRD40, ANTXR1, ANXA2, APBA1, APEX2, APPBP2, AQP6, ARAF, ATP6V0A2, ATXN8OS, AURKA, AVPR1B, BACH1, BCL2L11, BLVRA, BMP1, BMP3, BMP6,
C12orf43, C1orf159, C5orf22, C8ORF60, CA5BP1, CACNB1, CASR, CCDC28B, CCDC57, CCKAR, CCN1, CCN2, CD68, CD80, CDKN2A, CDKN2A-AS1, CENPN, CEP41, CHERP, CHTOP, CLN6, CLPTM1, CLTCL1, CNTLN, COL11A2,
COL19A1, COL1A1, COL4A1, COL4A2, CR1, CRYGC, CSRP1, CXCR1, CYRIB, CYTH3, DCAF15, DDX19A, DDX31, DDX47, DHX34, DIO3, DKFZP434A062, DNAJA3, DOK3, DRICH1, DTX2P1-UPK3BP1-PMS2P11, DYRK1A, EFCAB14, EIF1, EIF3F,
ELAVL1, ELOVL5, EMILIN2, ENTPD4, ENTR1, ERP44, ESRRA, EXTL3, FAM120C, FANCC, FBXL18, FHL3, FKBP1A, FLJ11710, FN3K, FOXC2, FSTL3, GABRR2, GAPDH, GCGR, GDF5, GFRA3, GGTLC2, GOSR2, GPR107,
GPR137, GPR45, GPR50, GPR75, GSN-AS1, GUCA1B, H3-4, HEYL, HS3ST3B1, HUS1, IBA57, IFNAR2, IHH, IKZF4, IL11, IL22, IL23A, IL5RA, ILF3, INF2, ISG20L2, IST1, IVD, JMJD6, JPT2,
KBTBD4, KCNC2, KCND1, KCNH4, KCNQ3, KLC2, KPNA2, LDLR, LENEP, LFNG, LGALS13, LIMD1, LIMK1, LLGL1, LMX1B, LOC100129648, LOC100130741, LPCAT3, LSS, LY6G5C, MAFK, MAP3K10, MAP3K19, MAP4K2, MATN1,
MAX, MBTPS2, MCAM, MED14, MEIS2, MOGAT2, MPP3, MPZ, MRM1, MRTFA, MTMR3, MTMR8, MTNR1A, MUL1, MVD, MYC, NAGLU, NCAPH2, NCLN, NFKBIB, NGF, NKIRAS2, NLE1, NOCT, NPFF,
NT5M, NTAQ1, NUP155, NUP188, NUP88, OPA3, OSBPL7, OXT, PCBD1, PCDHGA9, PCNA, PDE11A, PDE1C, PDE4D, PDLIM4, PDLIM7, PEX26, PFN1, PIGO, PKD2L1, PLEKHA8P1, PLEKHM1, PLOD3, PMS2P3, POLDIP3,
POM121L2, POPDC2, POU2F2, POU6F1, PPEF1, PRSS12, PRSS23, PSG1, PSIP1, PSMD11, PSME4, PTGIR, PTPN21, PTPRJ, PVR, PXDN, PXMP4, QPCTL, RAB35, RAB3IL1, RARA, RARB, RBM19, RDH8, RELA,
RFTN1, RHO, RND3, RNF121, RNF216, RNF31, RPN1, RRP1B, RUSF1, SAMD4A, SCLY, SDF2, SEC24D, SERPINB9, SETD4, SIRPA, SLC19A1, SLC25A30, SLC41A3, SMARCD1, SMG7, SMUG1, SOAT2, SON, SP2,
SPTLC2, SRBD1, SRCAP, SREBF2, STAMBP, STARD3, STX11, SUZ12, SYDE1, SYMPK, SYNM, SYT11, TAF4, TAF6L, TBX4, TEX261, TFEB, TGFB2, TGFBR1, THOC5, TIMM50, TMCO1, TMEM97, TOP3A, TPM1,
TRAF6, TRAIP, TRIM14, TRMT61A, TSG101, TUB, UBE2D1, URB1, USP32, VCPIP1, VWA7, WBP11, WDTC1, WNT2B, WNT6, XBP1, ZBTB5, ZFPL1, ZNF197, ZNF335, ZNF442, ZNF609, ZNF669, ZNF771, ZSCAN2
